Familial hypophosphataemic rickets C0733682 mouse GSE868 sample 172
Mus musculus, Enrichr library Disease Perturbations from GEO

Study: GSE868
Set type: genes differentially expressed in disease samples or models against controls
Resource: http://www.ncbi.nlm.nih.gov/geo/

Up-regulated or higher (276):
Aass, Abcd3, Abhd16a, Acaa2, Acss1, Actb, Actg1, Acy3, Adk, Agt, Ahcyl1, AI506816, Akr1a1, Alb, Aldh2, Aldoa, Anxa11, Anxa4, Anxa6, Aoah, Ap1ar, Apoa1, Apoc1, Apoe, Apom,
Arf1, Arhgdia, Atp1a1, Atp1b3, Atp4a, Atp5c1-ps, Atp6v0b, Atp6v0c, Atp6v1a, Atp6v1d, B2m, Becn1, Bex4, Blnk, C1qc, C1qtnf12, Calm1, Capns1, Cd164, Cd24a, Cd59a, Cd74, Cd9, Cdo1, Ces1d,
Ces1g, Clcnka, Cltc, Cog6, Col5a2, Copa, Cox6c, Cox7b, Cp, Cpt1a, Cs, Cst3, Ctsd, Cyb5a, Cyc1, Cyp24a1, Cyp4b1, Cyp4b1-ps2, Dhrs1, Dnaaf10, Dnpep, Dusp6, Dvl1, Eef2, Efhd1,
Eif3c, Eif3j1, Elovl5, Eng, Ermp1, Errfi1, Etnk1, G6pc1, Gabarapl1, Gas6, Gc, Gbp7, Gga2, Gimap4, Glmp, Gltp, Gm10845, Gm6570, Gnas, Gng5, Gsta2, Gstt1, H2-D1, H2-K1, H2-Q7,
H2-T18, H6pd, Hao2, Hbb-b1, Hbb-b2, Hif1a, Hmox1, Hnrnph1, Hpcal1, Hsd11b2, Hsd3b4, Hsp90ab1, Hsp90b1, Hspa1b, Hspa5, Dap, Ier3, Ifi27, Ifitm3, Igfbp3, Irgm2, Itgav, Itm2b, Itpkb, Ivd,
Jup, Kcnj1, Keg1, Klk1, Klk1b22, Klk1b5, Klk1b9, Lamp1, Laptm4b, Lats2, Lgals3bp, Llgl2, Lmo7, LOC67527, Ly6a, Ly6c1, Ly6e, Mdk, Med22, Med27, Mep1a, Mfge8, Mgp, Mgst1, Mmp14,
Mmut, Morf4l2, Mt1, Mt2, Mylk, Nav2, Nckap1, Ndfip1, Ndufa7, Nfe2l2, Nnt, Npc2, Nrep, Nrp1, Nudt4, Ociad1, Id3, Pgrmc1, Pigr, Pkm, Pla2g7, Plac8, Plat, Plbd1, Plekhb2,
Plscr1, Polr2a, Ppia, Ppp1cb, Prdx3, Prkar1a, Prlr, Prnp, Prom1, Psat1, Ptprf, Rac1, Rack1, Rarres2, Rhob, Rnase4, Rnasek, Rnaset2a, Rnf167, Rnf181, Rpl22l1, Rpl5, Rplp1, Rps10, Rps24,
Rps6, Rtn4, S100a11, Sat1, Sbds, Scd2, Sdhc, Selenof, Selenot, Septin7, Serinc3, Serpina1a, Serpina1b, Serpina1c, Serpina1e, Spp1, Shisa5, Slc12a1, Slc12a3, Slc25a15, Slc25a17, Slc27a2, Slc60a1, Slc7a9, Smpdl3a,
Snx3, Sprr1b, Sprr2e, Srebf1, Srsf6, Stom, Stx12, Stx7, Sumo3, Tacstd2, Tcn2, Tfcp2l1, Tgoln1, Tgtp1, Tmem119, Tmem176b, Tmem205, Tmem37, Tmem70, Tmod3, Tmprss2, Tmsb4x, Tnfaip8, Top1, Tpp1,
Tpt1, Tradd, Tsc22d1, Tspo, Ttr, Tuba1a, Tuba1b, Tuba1c, U2af2, Uba1, Ubb, Ube2l3, Ugt1a10, Umod, Unc119b, Unc50, Uqcrc2, Vps28, Wfdc2, Xbp1, Xpnpep1, Yipf4, Ywhaz, Zfp706, Zfp94,
Zwint

Down-regulated or lower (324):
Fam107b, Rps27a, Aldh9a1, Il27ra, Cdkn1c, Dpy30, Atp6v1g1, Ethe1, Oaz1-ps, Nfs1, Scpep1, H2az1, Fth1, Selenbp1, Pck1, Epn1, Slc26a1, Ankrd33b, Rsph3b, Frrs1, Idh2, Snx6, Ndufs3, Ndufa5, Kdelr1,
Ndufa2, Aifm1, Ubl5, Ech1, Acsm2, Ndufa13, Ftl1-ps2, Hmgcs1, Slc22a30, Gstm5, Atp6v1b2, Ccnd1, Tef, Tln1, Chchd10, Skp1, Syngr2, Cdh16, Atp5if1, Atp5po, Kl, Pcdha12, Rps28, Nus1, Ctsh,
Hebp1, Hsd17b11, Sdc4, Galnt11, Ndufc1, Cyp2e1, Alpl, Defb1, Col1a1, Gtf2f2, Oxct1, Cyba, Clptm1, Mtch2, Mfsd1, Sf3a2, Inmt, Bud31, Pttg1ip, Pth1r, Tst, S100g, Cryz, Ybx1, Sgk1,
Rps27rt, Foxo3, Slc2a2, Vamp8, Rpl36, Aadat, Hint2, Slc17a1, Srsf2, Ppp2r5a, Arl6ip1, Ndufb10, Entpd5, Ankrd13c, Smdt1, Ldha, Slc67a1, Fabp3, Ca3, Atp5mj, Ndrg1, Kap, Arfgap2, Hmgcl, Rpl8,
Aldob, Ndufb3, Gatm, Chpt1, H2af-ps2, Npnt, Gm2a, Miox, Pgam1, Scp2, Scd1, Dhrs4, Rogdi, Lactb2, Cmbl, Ctsl, Fkbp8, Akr7a5, Rps2, Abcc3, Elob, Rpl13, Rpl27a-ps4, Lamp2, Slc7a8,
Rpl41, Ndufb6, Enpep, Dcn, Pabpc1, Timm17a, Atp5f1e, Ptms, Slc25a10, Prdx5, Ndufb2, Qdpr, Slc22a2, Cd63, Zfr, H3c14, Dnaja3, Prss8, Calml4, Cks2, Ndufa6, Higd2a, Nudt19, Gm15772, Mrpl51,
Fbp1, Fah, Aadac, H2ac6, Slc22a28, Csde1, Cox7c, Rplp0, Hadh, Slc22a12, Gm10221, Hsp90aa1, Gk, Slc35b1, Dbi, Cideb, Slc7a7, Cops9, Uqcr11, Gstp1, Cyp27b1, Hgd, Enpp2, Xpr1, Gm10154,
Sptbn1, Rps15a, Igf1r, Egf, Rps3a1, Rpl37, Hspd1, Slc4a4, Rars2, Hk1, Rpl7a, Lamtor5, Psma4, Slc22a6, Rpl34, Gpr137b-ps, Sardh, Hagh, Phldb2, Gm11353, Acot1, Hspa9, Rpl6, Slc9a8, Atp11a,
Fmo1, Cryl1, Rpl28, Sqle, Pccb, Ptma, Gsr, Ahcy, Uqcr10, 0610005C13Rik, Ncbp2as2, 4833439L19Rik, Klf9, Ckb, Micos10, Cndp2, Adh1, Hspe1, Arglu1, Ndufab1, Afm, Msrb1, Pah, Dynll1, Slc25a39,
Col4a2, Ndufb5, Gpx3, Slc37a4, Atox1, Sod1, Col1a2, Timm13, Prodh2, Pdhb, Gapdh, Mrps21, Rps16-ps2, Hint1, Cox6a1, Hsd17b10, Anpep, Ca14, Rsph1, Btf3, Uqcrh, Sprr2a1, Kcnj15, Dnase1, Ugt2b5,
Paip2, Gcsh, Csrp2, Lrp2, Slco3a1, Cckar, Snrpd2, Serpina6, Txndc17, Rpl18, Ctrb1, Cyp4a14, Mir686, Slc34a1, Eno1b, Ndufb9, Ndufs6, Guca2b, Dynll2, Anp32a, Cfd, Hmgn1, Acot13, Mrps34, Bpnt2,
Pdzk1ip1, Marchf6, Serp1, Ywhab, Laptm4a, Abcg2, Sfxn1, Mlf2, Mdh2, Kng1, Tomm7, Nhp2, Calb1, Dhrs3, Mettl26, Pdha1, App, Jund, Ank3, Ca2, GM19491, Lonp2, Akr1c21, Atp5f1c, Rab5if,
Msn, Napsa, Cox5b, Acaa1a, Gas2, Slc25a25, Fut9, Pdzk1, Romo1, Tpi1, Fdx1, Gpr12, Ace2, Cox7a2, Pcbp2, Dao, Pcbd1, Cmip, Col4a1, Ap2a2, Uqcrq, Acadm, Hsd3b2, Fasn
